Organism: Homo sapiens
Source: Enrichr library LINCS L1000 Chem Pert
Set type: genes differentially expressed after treatment with a drug or compound
Resource: https://clue.io/

Up-regulated or higher (95):
- AAK1 (AP2 associated kinase 1)
- AAMDC (adipogenesis associated Mth938 domain containing)
- ABCA5 (ATP binding cassette subfamily A member 5)
- ABCA6 (ATP binding cassette subfamily A member 6)
- ABCC3 (ATP binding cassette subfamily C member 3)
- ABCD1 (ATP binding cassette subfamily D member 1)
- ADAM20 (ADAM metallopeptidase domain 20)
- ADAMTS7 (ADAM metallopeptidase with thrombospondin type 1 motif 7)
- ADSS2 (adenylosuccinate synthase 2)
- AFF1 (ALF transcription elongation factor 1)
- AKR1C2 (aldo-keto reductase family 1 member C2)
- ALG8 (ALG8 alpha-1,3-glucosyltransferase)
- ALMS1 (ALMS1 centrosome and basal body associated protein)
- ANXA2P1 (annexin A2 pseudogene 1)
- APEH (acylaminoacyl-peptide hydrolase)
- ARHGEF6 (Rac/Cdc42 guanine nucleotide exchange factor 6)
- ARID3B (AT-rich interaction domain 3B)
- ARID4B (AT-rich interaction domain 4B)
- ARL4C (ARF like GTPase 4C)
- ARPC2 (actin related protein 2/3 complex subunit 2)
- ASMT (acetylserotonin O-methyltransferase)
- ATAD2 (ATPase family AAA domain containing 2)
- ATG9A (autophagy related 9A)
- BCAT2 (branched chain amino acid transaminase 2)
- C1QBP (complement C1q binding protein)
- CA14 (carbonic anhydrase 14)
- CACYBP (calcyclin binding protein)
- CALU (calumenin)
- CAPN10 (calpain 10)
- CASP1 (caspase 1)
- CAV2 (caveolin 2)
- CBX4 (chromobox 4)
- CCDC33 (coiled-coil domain containing 33)
- CCDC40 (coiled-coil domain 40 molecular ruler complex subunit)
- CCHCR1 (coiled-coil alpha-helical rod protein 1)
- CCNF (cyclin F)
- CCT8 (chaperonin containing TCP1 subunit 8)
- CD4 (CD4 molecule)
- CDADC1 (cytidine and dCMP deaminase domain containing 1)
- CDC5L (cell division cycle 5 like)
- CDH8 (cadherin 8)
- CDK10 (cyclin dependent kinase 10)
- CEP57 (centrosomal protein 57)
- CEP76 (centrosomal protein 76)
- CETN1 (centrin 1)
- COQ8A (coenzyme Q8A)
- CPD (carboxypeptidase D)
- CPEB3 (cytoplasmic polyadenylation element binding protein 3)
- CPNE3 (copine 3)
- CREB3L1 (cAMP responsive element binding protein 3 like 1)
- DCPS (decapping enzyme, scavenger)
- DDB1 (damage specific DNA binding protein 1)
- DNAH17 (dynein axonemal heavy chain 17)
- DNAI2 (dynein axonemal intermediate chain 2)
- DNAJC4 (DnaJ heat shock protein family (Hsp40) member C4)
- DNMT3L (DNA methyltransferase 3 like)
- DNTTIP2 (deoxynucleotidyltransferase terminal interacting protein 2)
- DPYD (dihydropyrimidine dehydrogenase)
- ECEL1 (endothelin converting enzyme like 1)
- EIF4B (eukaryotic translation initiation factor 4B)
- ENTREP3 (endosomal transmembrane epsin interactor 3)
- FAS (Fas cell surface death receptor)
- FST (follistatin)
- GHITM (growth hormone inducible transmembrane protein)
- GNAI2 (G protein subunit alpha i2)
- GREM1 (gremlin 1, DAN family BMP antagonist)
- GTF2H3 (general transcription factor IIH subunit 3)
- GUF1 (GTP binding elongation factor GUF1)
- HDGFL3 (HDGF like 3)
- HFE (homeostatic iron regulator)
- HGF (hepatocyte growth factor)
- HHEX (hematopoietically expressed homeobox)
- HIGD1B (HIG1 hypoxia inducible domain family member 1B)
- HIGD2A (HIG1 hypoxia inducible domain family member 2A)
- HK1 (hexokinase 1)
- HLA-B (major histocompatibility complex, class I, B)
- ICA1 (islet cell autoantigen 1)
- ITGA7 (integrin subunit alpha 7)
- LHX1 (LIM homeobox 1)
- MOG (myelin oligodendrocyte glycoprotein)
- NFKBIA (NFKB inhibitor alpha)
- NPY (neuropeptide Y)
- ODAD2 (outer dynein arm docking complex subunit 2)
- OXA1L (OXA1L mitochondrial inner membrane insertase)
- P2RY13 (purinergic receptor P2Y13)
- PKP3 (plakophilin 3)
- PPFIBP2 (PPFIB scaffold protein 2)
- PRDX6 (peroxiredoxin 6)
- PSMA7 (proteasome 20S subunit alpha 7)
- PTPRF (protein tyrosine phosphatase receptor type F)
- QPCT (glutaminyl-peptide cyclotransferase)
- STX1A (syntaxin 1A)
- TCERG1 (transcription elongation regulator 1)
- TNFRSF11B (TNF receptor superfamily member 11b)
- VEGFD (vascular endothelial growth factor D)

Down-regulated or lower (75):
- ALDH9A1 (aldehyde dehydrogenase 9 family member A1)
- ZXDC (ZXD family zinc finger C)
- RARB (retinoic acid receptor beta)
- NPBWR2 (neuropeptides B and W receptor 2)
- CALML5 (calmodulin like 5)
- SESN1 (sestrin 1)
- SH3BP5 (SH3 domain binding protein 5)
- ZSCAN2 (zinc finger and SCAN domain containing 2)
- APOE (apolipoprotein E)
- FKBP14 (FKBP prolyl isomerase 14)
- ALDOA (aldolase, fructose-bisphosphate A)
- IL16 (interleukin 16)
- ZNHIT3 (zinc finger HIT-type containing 3)
- ENDOU (endonuclease, poly(U) specific)
- C14orf93 (chromosome 14 open reading frame 93)
- VIPAS39 (VPS33B interacting protein, apical-basolateral polarity regulator, spe-39 homolog)
- B4GALT4 (beta-1,4-galactosyltransferase 4)
- ABCE1 (ATP binding cassette subfamily E member 1)
- ZNHIT6 (zinc finger HIT-type containing 6)
- GABPB1 (GA binding protein transcription factor subunit beta 1)
- EIF2B2 (eukaryotic translation initiation factor 2B subunit beta)
- ZNF492 (zinc finger protein 492)
- JADE2 (jade family PHD finger 2)
- APOOL (apolipoprotein O like)
- HSPH1 (heat shock protein family H (Hsp110) member 1)
- MELK (maternal embryonic leucine zipper kinase)
- CCND3 (cyclin D3)
- ZNF586 (zinc finger protein 586)
- CAPG (capping actin protein, gelsolin like)
- FZD7 (frizzled class receptor 7)
- KCNS3 (potassium voltage-gated channel modifier subfamily S member 3)
- LPGAT1 (lysophosphatidylglycerol acyltransferase 1)
- LRP10 (LDL receptor related protein 10)
- ITGA6 (integrin subunit alpha 6)
- DPP6 (dipeptidyl peptidase like 6)
- GNA15 (G protein subunit alpha 15)
- ZNF862 (zinc finger protein 862)
- ATXN2L (ataxin 2 like)
- ZSCAN12 (zinc finger and SCAN domain containing 12)
- ZNF821 (zinc finger protein 821)
- TGFB3 (transforming growth factor beta 3)
- LINC00652 (long independently transcribed non-coding RNA 652)
- APOA1 (apolipoprotein A1)
- CSRP2 (cysteine and glycine rich protein 2)
- ZNF79 (zinc finger protein 79)
- APMAP (adipocyte plasma membrane associated protein)
- CDC16 (cell division cycle 16)
- CLEC1B (C-type lectin domain family 1 member B)
- CSRNP2 (cysteine and serine rich nuclear protein 2)
- CYP7B1 (cytochrome P450 family 7 subfamily B member 1)
- RBKS (ribokinase)
- ENPP1 (ectonucleotide pyrophosphatase/phosphodiesterase 1)
- KLHL21 (kelch like family member 21)
- CXCR4 (C-X-C motif chemokine receptor 4)
- HS3ST1 (heparan sulfate-glucosamine 3-sulfotransferase 1)
- CYP1A2 (cytochrome P450 family 1 subfamily A member 2)
- ABHD2 (abhydrolase domain containing 2, acylglycerol lipase)
- CD8B (CD8 subunit beta)
- PMP22 (peripheral myelin protein 22)
- CCL19 (C-C motif chemokine ligand 19)
- ZNHIT2 (zinc finger HIT-type containing 2)
- AASS (aminoadipate-semialdehyde synthase)
- SERPINA6 (serpin family A member 6)
- AKR1A1 (aldo-keto reductase family 1 member A1)
- CCL18 (C-C motif chemokine ligand 18)
- CEP85 (centrosomal protein 85)
- ZNF783 (zinc finger protein 783)
- ZNF787 (zinc finger protein 787)
- FUBP3 (far upstream element binding protein 3)
- AKIRIN2-AS1
- FKBP4 (FKBP prolyl isomerase 4)
- EPS8 (EGFR pathway substrate 8, signaling adaptor)
- ACOX1 (acyl-CoA oxidase 1)
- RREB1 (ras responsive element binding protein 1)
- APBA2 (amyloid beta precursor protein binding family A member 2)

Gene set: CPC006 A673 6H-temsirolimus [ci779]-10.0
